Experiment: FOXO1 KD MOUSE GSE6623 CREEDSID GENE 504 DOWN
Species: Mus musculus (genes given as human orthologs)
Database: ChEA3 benchmark signatures
Content: genes that go down after a single transcription factor is knocked out, knocked down or overexpressed (GEO study)

Genes (141):
- LUC7L3 (LUC7 like 3 pre-mRNA splicing factor)
- RPS4X (ribosomal protein S4 X-linked)
- NDN (necdin, MAGE family member)
- FOXO4 (forkhead box O4)
- GLTP (glycolipid transfer protein)
- NDUFS7 (NADH:ubiquinone oxidoreductase core subunit S7)
- OTUD1 (OTU deubiquitinase 1)
- RPL35 (ribosomal protein L35)
- RPS23 (ribosomal protein S23)
- LST1 (leukocyte specific transcript 1)
- HDGF (heparin binding growth factor)
- UBL7 (ubiquitin like 7)
- RPL13 (ribosomal protein L13)
- SMPDL3A (sphingomyelin phosphodiesterase acid like 3A)
- RPL4 (ribosomal protein L4)
- ERO1A (endoplasmic reticulum oxidoreductase 1 alpha)
- RPS25 (ribosomal protein S25)
- CCT2 (chaperonin containing TCP1 subunit 2)
- ENTPD4 (ectonucleoside triphosphate diphosphohydrolase 4)
- TXNIP (thioredoxin interacting protein)
- CKAP4 (cytoskeleton associated protein 4)
- MID1IP1 (MID1 interacting protein 1)
- CITED2 (Cbp/p300 interacting transactivator with ED-rich tail 2)
- KMT2A (lysine methyltransferase 2A)
- YBX3 (Y-box binding protein 3)
- GM2A (ganglioside GM2 activator)
- VDAC1 (voltage dependent anion channel 1)
- FURIN (furin, paired basic amino acid cleaving enzyme)
- RPL35A (ribosomal protein L35a)
- RRAGC (Ras related GTP binding C)
- IGHG1 (immunoglobulin heavy constant gamma 1 (G1m marker))
- TEK (TEK receptor tyrosine kinase)
- RPL28 (ribosomal protein L28)
- TSPAN13 (tetraspanin 13)
- IFT140 (intraflagellar transport 140)
- FEN1 (flap structure-specific endonuclease 1)
- IL27RA (interleukin 27 receptor subunit alpha)
- DVL1 (dishevelled segment polarity protein 1)
- IFITM3 (interferon induced transmembrane protein 3)
- RPL36AL (ribosomal protein L36a like)
- PACSIN2 (protein kinase C and casein kinase substrate in neurons 2)
- DAD1 (defender against cell death 1)
- KRT18 (keratin 18)
- COPS9 (COP9 signalosome subunit 9)
- FHIP2B (FHF complex subunit HOOK interacting protein 2B)
- TRIM65 (tripartite motif containing 65)
- RPL21 (ribosomal protein L21)
- RPS17 (ribosomal protein S17)
- RPS20 (ribosomal protein S20)
- GATA2 (GATA binding protein 2)
- UBA52 (ubiquitin A-52 residue ribosomal protein fusion product 1)
- ALDH1A1 (aldehyde dehydrogenase 1 family member A1)
- TMEM71 (transmembrane protein 71)
- EEF1A1 (eukaryotic translation elongation factor 1 alpha 1)
- REXO1 (RNA exonuclease 1 homolog)
- NDUFB11 (NADH:ubiquinone oxidoreductase subunit B11)
- MAN1C1 (mannosidase alpha class 1C member 1)
- PPP2R1A (protein phosphatase 2 scaffold subunit Aalpha)
- RPL23A (ribosomal protein L23a)
- RPL39 (ribosomal protein L39)
- RPS26 (ribosomal protein S26)
- EIF3I (eukaryotic translation initiation factor 3 subunit I)
- WDFY2 (WD repeat and FYVE domain containing 2)
- RPL27A (ribosomal protein L27a)
- MRPL52 (mitochondrial ribosomal protein L52)
- GDPD3 (glycerophosphodiester phosphodiesterase domain containing 3)
- R3HDM4 (R3H domain containing 4)
- TOMM34 (translocase of outer mitochondrial membrane 34)
- LY6E (lymphocyte antigen 6 family member E)
- TMCC2 (transmembrane and coiled-coil domain family 2)
- RPLP2 (ribosomal protein lateral stalk subunit P2)
- SENP3 (SUMO specific peptidase 3)
- RPL15 (ribosomal protein L15)
- SOCS3 (suppressor of cytokine signaling 3)
- CMC2 (C-X9-C motif containing 2)
- LSM14B (LSM family member 14B)
- SNX17 (sorting nexin 17)
- CD81 (CD81 molecule)
- RPL10 (ribosomal protein L10)
- SELENOP (selenoprotein P)
- ELOB (elongin B)
- PKIG (cAMP-dependent protein kinase inhibitor gamma)
- RPL18A (ribosomal protein L18a)
- COQ8A (coenzyme Q8A)
- RPSA (ribosomal protein SA)
- RPL36A (ribosomal protein L36a)
- MKNK2 (MAPK interacting serine/threonine kinase 2)
- RPL7 (ribosomal protein L7)
- TIGD3 (tigger transposable element derived 3)
- STMN1 (stathmin 1)
- PFN1 (profilin 1)
- ATP5PF (ATP synthase peripheral stalk subunit F6)
- RPL14 (ribosomal protein L14)
- B2M (beta-2-microglobulin)
- AGO1 (argonaute RISC component 1)
- RNF40 (ring finger protein 40)
- RPL26 (ribosomal protein L26)
- NOP53 (NOP53 ribosome biogenesis factor)
- TAX1BP3 (Tax1 binding protein 3)
- RPL23 (ribosomal protein L23)
- YWHAE (tyrosine 3-monooxygenase/tryptophan 5-monooxygenase activation protein epsilon)
- TMEM176A (transmembrane protein 176A)
- RPL37A (ribosomal protein L37a)
- RPS28 (ribosomal protein S28)
- TWNK (twinkle mtDNA helicase)
- UQCC3 (ubiquinol-cytochrome c reductase complex assembly factor 3)
- ITM2B (integral membrane protein 2B)
- RPL24 (ribosomal protein L24)
- RPS29 (ribosomal protein S29)
- MOB3A (MOB kinase activator 3A)
- CLINT1 (clathrin interactor 1)
- PGD (phosphogluconate dehydrogenase)
- PTK2B (protein tyrosine kinase 2 beta)
- PEBP1 (phosphatidylethanolamine binding protein 1)
- TRIM28 (tripartite motif containing 28)
- UROD (uroporphyrinogen decarboxylase)
- RPL36 (ribosomal protein L36)
- MRFAP1 (Morf4 family associated protein 1)
- TMEM176B (transmembrane protein 176B)
- COPS8 (COP9 signalosome subunit 8)
- MYL10 (myosin light chain 10)
- CLN6 (CLN6 transmembrane ER protein)
- IGLC2 (immunoglobulin lambda constant 2)
- P4HB (prolyl 4-hydroxylase subunit beta)
- AP2M1 (adaptor related protein complex 2 subunit mu 1)
- RPL10A (ribosomal protein L10a)
- CFL1 (cofilin 1)
- RPL38 (ribosomal protein L38)
- RPL3 (ribosomal protein L3)
- RPS13 (ribosomal protein S13)
- SLC35E3 (solute carrier family 35 member E3)
- TMEM40 (transmembrane protein 40)
- TBC1D2B (TBC1 domain family member 2B)
- GMFG (glia maturation factor gamma)
- PTTG1IP (PTTG1 interacting protein)
- IFITM1 (interferon induced transmembrane protein 1)
- LRRC8A (leucine rich repeat containing 8 VRAC subunit A)
- SH3BP5L (SH3 binding domain protein 5 like)
- RPS24 (ribosomal protein S24)
- NUDT3 (nudix hydrolase 3)
- KANSL2 (KAT8 regulatory NSL complex subunit 2)
